# BE-90-IY33_0.1uM

Organism: Homo sapiens
Source: Harmonizome dataset NIBR DRUG-seq U2OS MoA Box Gene Expression Profiles
Set type: drug perturbation
Association: gene-drug perturbation associations by differential expression of gene following drug perturbation
Measurement: gene expression by RNA-seq

Dose=0.1uM, Vamifeport, Ferroportin inhibitor targeting SLC40A1 (Novartis, 129052159)

Increased expression (1):
SLC35H1

Link: https://pubchem.ncbi.nlm.nih.gov/compound/129052159
